Set: MCF7 DECITABINE 100NM 24H
Species: Homo sapiens
Database: Enrichr library Sciplex Drug Perturbation Signatures 2025
Set type: genes differentially expressed after treatment with a drug or compound
Resource: https://jaspar.elixir.no/

Up-regulated or higher (498):
LRCH3, AGAP3, DNAJB14, LAMTOR4, DYNC1LI1, PRPF8, EXOSC6, PTPN2, PHYKPL, DCAF7, GRN, ZBTB11, NAA25, ANO10, PTPRE, CCDC125, AHCYL2, SMC3, CLDN4, SREBF1, RPL37, TCF25, RAB10, RAD54B, CCT3,
MED13L, SNX30, DYNC1H1, MIPOL1, RPS3, DTNBP1, RALGAPB, RPS27, SUCO, KHDC4, MARCHF6, IGF1R, ARHGEF12, N4BP2L2, RPL38, KRT19, RARS2, GDNF, BRCA1, SLC25A21, PBX1, SYTL2, ATP2A2, TSEN2, KITLG,
NUP210L, WDR20, TBK1, AGGF1, NDUFA13, QPCTL, CUX1, SLC16A6, SPINT2, PIP5K1A, LOC112694756, DDAH1, TJP1, MTIF2, EEF1A2, KIF22, DENND1A, CDK17, SF3A3, TMED10, PDK3, TTC27, TMEM268, CDK7, LMAN1,
TTLL10, KDM5B, GALNT6, AVEN, PPM1D, POLK, ANKRD46, JMJD1C, RAD51C, VAMP8, YTHDF2, CTBP2, CNPY2, GLCE, ODF2, RALGPS1, APP, INTS6L, POGZ, AKAP8L, DHTKD1, PRKAR1B, VPS26A, POLR2L, GPATCH2,
RABGAP1, FLNA, RPL13A, LY6E, PRKCE, WDR59, SOD1, BTN3A3, AK1, RPL28, ADARB1, ZNHIT1, STT3B, WWP2, ACAP2, ORC3, TULP4, GMDS, SLC6A4, SEPTIN9, RBM33, ZNF316, NPTN, LUC7L, ADCY9,
PPL, RPS17, COX6C, WDR73, RPL27, URGCP, RPS28, COL12A1, ACYP2, LARGE1, TSPAN15, KAT6B, UBE2R2, WSB1, NDC1, ORC4, IDNK, OFD1, MAN2A1, RAB3GAP2, E2F3, CLTA, PKM, TCF7L2, IP6K2,
DNPEP, MBTPS1, PSD3, GATAD2A, NUP160, ZNRF3, EPC1, ZFAND3, S100A13, ACTR2, PPP2R5C, YEATS2, RCC1, TMED3, KANSL1, SMYD4, GNAI3, LCOR, CHD8, CPSF4, GOLGA8B, LYPD3, RCOR1, MAST4, ENOX2,
BCKDHB, GAREM1, HLCS, SON, GTF2I, PHGDH, SLC6A14, NT5C2, EIF6, COP1, SRSF10, CRTC1, TBC1D8, PSPC1, RPS29, RPS10, SP3, FOXK2, GNPTAB, ETFA, EZH2, TPRN, TOM1L1, CNNM4, PTRH2,
BASP1, SIPA1L3, ATP2B4, BCAS3, MAPT, FUS, UBE3C, MRNIP, TSC22D2, ABHD11, LRPPRC, TMSB10, APPBP2, KPNA6, SRGAP1, ATF7IP2, EVL, AHCYL1, RNF223, GFM2, TRAK1, ATG7, RPS13, MYO16, CYRIB,
ADPGK, PDSS2, IARS1, RRP1B, ABAT, HS3ST3A1, XPO1, PANK2, MBOAT7, KRT18, BRIP1, METTL2A, TASOR2, CNOT6, HOOK2, INO80, RPS4X, ENO1, ERP44, COA1, B3GALNT1, HEATR6, METTL2B, TMEM120B, PACS1,
DLG1, CBR4, SUCLG2, NRF1, AP4E1, DIDO1, RPS14, CDKAL1, MAP2K5, GNB1, ATXN2, CBX1, BCL7A, MRPL37, ABR, SNF8, NPNT, KRT8, PREX1, RPL30, ZNF236, GATAD2B, PTPRA, GPBP1L1, UXT,
RACK1, MAP7, TNPO3, ANKRD17, TARS2, NFATC3, RNF213, PCBP3, DLG5, PDSS1, RAD9A, SYT1, MRPL13, RPS19, RPL27A, CTNNB1, DHX15, SAP30BP, CUL3, PIGU, MSH6, SEPTIN6, DDB2, UBR5, BUB1,
CCNY, STK10, FAM193B, LRIF1, SVIL, RPL32, ECHDC2, RHEB, LDLRAD3, SNRPE, NCOA2, ATP2A3, ATP5MC1, TFF1, UBE2Z, GPSM2, PUS7, RB1, ARHGAP1, ZFP64, FAM149B1, MAP4K3, ATG4B, RPL37A, RPL18,
ERC2, ATXN7, ENOSF1, GPATCH8, IQANK1, RHOC, TXNIP, XPNPEP3, DTNA, SFMBT2, ZNF786, RPS5, HSP90AB1, NCAM2, RBM47, NFE2L2, RPS21, RPL12, ARB2A, SSR3, DOCK8, NALF1, MINK1, TFF3, ZNF43,
DAPK3, MB21D2, FAF2, OPA3, SEC22A, TRA2A, MARK3, NDUFA10, ASH1L, MYO5C, YWHAQ, PGPEP1, SENP6, CERS6, GCLC, COBL, UBP1, HECTD1, BCAS4, NOL11, MRTFB, CTNNA1, BABAM2, KYNU, GSE1,
INPP4B, PPP1R12A, MON2, CYBA, GNGT1, CCAR1, CDK4, OXNAD1, NUP210, MSI2, KATNBL1, LUC7L3, DYRK1A, SERBP1, PTPRK, CBFB, SLC20A2, QRICH1, RAB1A, GINS1, R3HDM2, ANKIB1, DIP2A, PPP4R3A, ZNF721,
RPL31, NCOA3, MDM2, WIPF1, DCTN1, ACTN4, NTN1, PITPNC1, RPL36, NF2, SLC39A11, DPYD, PKP4, SRPK2, ZMYM5, ZNF292, ITGB5, MADD, GPRC5A, NELL2, PPP2R2C, BCL2, TPI1, HPRT1, PATJ,
ABHD18, ZNF367, ARSG, UBE2G1, FOXJ3, KDM2A, RBL1, PCBD2, TMEM179B, SLCO3A1, KRT81, RPS8, PLCB1, ACBD3, GALNT2, ADNP, ACSL3, TYW1, RBPMS, LSR, YTHDF3, LHFPL2, POMP, NDRG3, SKA2,
ZNF609, RFWD3, PDZRN3, RPL10A, NEDD4L, ERI3, MLPH, MAN1A1, OSBPL10, BMP7, CCS, DOCK1, TMCC1, CHLSN, ASTN2, TBL1X, RPLP1, CLSPN, RPL7A, BRWD1, TUBD1, L2HGDH, ZNF33A, LCLAT1, EPS15L1,
KCTD13, LETMD1, SRSF4, CALML5, ST6GALNAC2, MRPL20, BUD23, SPTAN1, ESR1, CNOT1, BTAF1, LYRM4, RALGAPA1, RPS16, OPHN1, USP37, TMEM150C, PRDX5, RPS24, DCAF16, GAPDH, UBE2D3, ZCCHC7

Down-regulated or lower (500):
NEBL HNRNPA2B1 MAZ DSG2 MRPS34 RNF150 KPNB1 HIP1 PRR14L TMEM64 RSL1D1 VAPA SIL1 NRP1 RNF38 VCL CHD6 GOLGA4 ABCB9 AUTS2 BLTP2 TMEM178B NRIP1 RABL6 GREB1
CA12 ATP1B1 FZD9 AGO2 MICU2 CCND1 SMIM44 ZMYM2 PFN1 CDC42 CEP15 ANKRD11 SLC38A1 PLXDC2 HELZ MICU1 ZFP36L2 RFX7 CALM1 CBX5 ABCC5 PARD3B POM121C TOM1L2 CPA6
SLC4A7 PLK2 RPN1 PTBP2 SLC24A3 MIA3 ACTR10 CSTPP1 AKAP9 RSF1 PDE7A PTPN11 FASN SMARCC2 MAU2 DUSP16 SIPA1L1 COBLL1 TRIM33 RB1CC1 UGDH CLSTN1 SLC39A6 ITGB1 EIF4B
MBD5 GPAA1 TGOLN2 ACBD5 GATA3 DNMBP TACSTD2 FBXL17 GPBP1 EXOC4 ASAP1 KTN1 DDX17 CXXC5 ZBTB7A GFRA1 TPM3 DHCR24 VPS13B BBX CTSD ST3GAL1 CTNND2 GLCCI1 KMT2C
SMIM14 VAV3 CDC42BPB SNX29 ZFAND6 BLTP3B IDH3G ARFGEF3 CAPNS1 SHANK2 WASHC5 CDV3 SERINC3 TPD52L1 XRN1 BAZ1B UCP2 IL13RA1 CLSTN2 HDGF LRP10 TRIM37 AGR2 BSG NUCKS1
CEP128 ZNRF2 SYNE2 LPCAT1 SYT10 COL18A1 SCD TAF1D HS6ST3 ITFG1 MTSS1 SCUBE2 GTF3C4 THEM6 MACO1 RERE SBF2 RFX3 FMN1 SRRM2 ANP32B LMAN2 EEF1A1 PABPC1 KDM3B
CDC42BPA PHTF2 TMED8 SETX LGALS3BP CALCR DCAF5 VPS13A MTDH ATRX RYBP DST SH3BGRL EIF3B BCL2L1 RAD51B PGR MALRD1 RRBP1 MROH1 RBM15 THOC2 UBE4B ARHGAP24 KNL1
CELF1 S100A10 WWOX ARID1B TNPO1 DSPP EEF2 CEP350 YAP1 DCAF10 SEMA3C CENPE HIPK2 DIAPH2 DNAJB6 RNF13 UBAP2L ERBB4 NAV2 PPP2R3C VTA1 RABEP1 IGFBP5 NAALADL2 MKLN1
H2AC6 TPR COL4A5 MYO5A CCNI EPCAM LPP SOS1 SLC38A9 XIAP P4HB GLG1 YWHAB KDM2B FHIT PTPRF RPS18 CCDC7 RPS2 JAK1 EMP2 FTL IFI6 RBM6 EPHA4
ABL2 MYCBP2 AGAP1 EIF3A KHDRBS1 H1-10 MAP4 MACROD1 HSP90AA1 CADM1 SESN2 HCFC1 KMT2A MARCKSL1 ATP8A2 DAAM1 PCNT NEMF SLC7A2 PARD6B RPS9 AREG PRKCA ZNF217 DDHD1
EIF2AK1 NUP98 CKAP4 ATRNL1 PHLDA3 ACTN1 IBTK PSMD2 UBE4A NFATC2IP TBCD SENP5 SOX4 TIAM2 CHD4 MREG SETD2 TCEAL4 SERINC5 GSK3B ARPC2 GPC6 DGKZ SLC35E1 ATF7IP
FBP1 TMPRSS4 EEA1 NXNL2 PPM1E NR2F2 NPAS3 SCAF4 FAM177A1 SMYD3 GNAS ESCO1 BPTF BBLN NRG3 TRIP11 GDE1 GSN DDX46 PXDN TRIM24 SAPCD2 IGFBP4 TPM4 ELAPOR1
NCOR2 ST8SIA4 ZFP36L1 MACROD2 HUWE1 THSD4 HMGN1 PPP1R13B POLR2A MIS18BP1 GNA14 FAM174B IDH2 NRCAM TGFBRAP1 DLC1 PRKCI ATP1A4 PIGT SULF2 EPHA6 NEDD9 ZNF83 TTC3 METRN
ATP8B1 CUL4A YLPM1 GRHL2 NHERF1 TNRC6C ATXN1 TCF3 DHDDS CCSER1 WWP1 FGF13 PLOD2 HIPK1 BRD4 TAB2 PPDPF ALCAM CCDC170 GAN CLTC SERPINA3 MYO10 WDPCP CREBBP
TMEM131L CNKSR3 AGPAT3 KDM3A BAZ2A RBL2 TBL1XR1 HDLBP RAB22A G2E3 STK38L TOP1 STK38 SETD5 IGSF1 HNRNPA1 FUT8 THOC7 NBEA NIPAL2 RNF24 NBPF19 NIPBL MBD4 RALGAPA2
PRICKLE2 ENTREP1 DEK CASK ESRP1 FIS1 REST FIGN NCKAP5 IFNAR1 TENM3 FOXP1 H3-3B MYH9 ZNF148 PAWR CLIP1 ENSA LDLRAD4 CELSR2 LRPAP1 IDS TUT7 TANC2 LRRFIP1
CSDE1 BTBD9 HIF1A NDUFS1 LRP1B PALLD RAB31 HSPB1 TRPM7 FTH1 MPG FGF12 NECAB1 CUL5 MAP3K1 MTHFD1L LAPTM4B STMN1 CELSR1 SLMAP MCCC2 H2AZ2 TMEM164 ASPM KAT6A
DENND4A EIF2AK2 DNAJC22 LRBA RMND1 ZNRF1 SEC11A PRR11 HNRNPF NRBP1 VKORC1L1 RPN2 HADHA ADAMTS19 EPS15 USP32 ADCY1 STRN3 M6PR SASH1 NMD3 RHOBTB3 RSRC1 WAPL SPTSSB
IMMP2L ARL15 FAF1 TOGARAM1 EP300 PPP3CA ARHGAP35 TRPS1 SPECC1 ARID5B ISOC1 PRLR SDK1 LDLR BMPR2 PIK3R1 TMBIM6 BAZ2B GAPVD1 TPX2 ERC1 CCNK HMGB1 CENPB ATAD2
MPP2 RDX NF1 PTTG1IP DEPTOR PTK2 ZBTB4 PRRC2C PKIB AKAP13 EIF5B USP9X ITPRID2 MAVS COX8A EIF4G2 AMZ1 ARFGEF2 PSMC1 RAB11FIP3 PRKDC TNRC6A GRB2 MACF1 HMGCR
